Set: CPD003 MCF7 6H-vorinostat-10.0
Species: Homo sapiens
Database: Enrichr library LINCS L1000 Chem Pert
Set type: genes differentially expressed after treatment with a drug or compound
Resource: https://clue.io/

Up-regulated or higher (51):
- AGPAT1 (1-acylglycerol-3-phosphate O-acyltransferase 1)
- AKR1C3 (aldo-keto reductase family 1 member C3)
- ALMS1 (ALMS1 centrosome and basal body associated protein)
- APIP (APAF1 interacting protein)
- APMAP (adipocyte plasma membrane associated protein)
- APOE (apolipoprotein E)
- APPBP2 (amyloid beta precursor protein binding protein 2)
- ARHGAP28 (Rho GTPase activating protein 28)
- ASPH (aspartate beta-hydroxylase)
- ATXN2L (ataxin 2 like)
- BMP15 (bone morphogenetic protein 15)
- C10orf95 (chromosome 10 open reading frame 95)
- CA12 (carbonic anhydrase 12)
- CA5BP1 (carbonic anhydrase 5B pseudogene 1)
- CACNA1D (calcium voltage-gated channel subunit alpha1 D)
- CCDC144A (coiled-coil domain containing 144A)
- CCNA1 (cyclin A1)
- CDC14B (cell division cycle 14B)
- CDK13 (cyclin dependent kinase 13)
- CDKN2A (cyclin dependent kinase inhibitor 2A)
- COCH (cochlin)
- CRH (corticotropin releasing hormone)
- CRISP1 (cysteine rich secretory protein 1)
- DICER1 (dicer 1, ribonuclease III)
- DR1 (down-regulator of transcription 1)
- DSG2 (desmoglein 2)
- DST (dystonin)
- EI24 (EI24 autophagy associated transmembrane protein)
- EIF2B3 (eukaryotic translation initiation factor 2B subunit gamma)
- ENPP1 (ectonucleotide pyrophosphatase/phosphodiesterase 1)
- EPS8L1 (EPS8 signaling adaptor L1)
- ERBB3 (erb-b2 receptor tyrosine kinase 3)
- ESRRA (estrogen related receptor alpha)
- GHR (growth hormone receptor)
- GOLGA1 (golgin A1)
- GOLGB1 (golgin B1)
- GTF2H3 (general transcription factor IIH subunit 3)
- HERC6 (HECT and RLD domain containing E3 ubiquitin protein ligase family member 6)
- HSPH1 (heat shock protein family H (Hsp110) member 1)
- IGHM (immunoglobulin heavy constant mu)
- MAP3K4 (mitogen-activated protein kinase kinase kinase 4)
- MELK (maternal embryonic leucine zipper kinase)
- NAXD (NAD(P)HX dehydratase)
- NEUROG3 (neurogenin 3)
- PBX1 (PBX homeobox 1)
- PGM1 (phosphoglucomutase 1)
- PLS1 (plastin 1)
- PMEPA1 (prostate transmembrane protein, androgen induced 1)
- SLC35F6 (solute carrier family 35 member F6)
- TMEM106C (transmembrane protein 106C)
- ZNF586 (zinc finger protein 586)

Down-regulated or lower (58):
- IDUA (alpha-L-iduronidase)
- CAPNS1 (calpain small subunit 1)
- DMP1 (dentin matrix acidic phosphoprotein 1)
- DNAJC4 (DnaJ heat shock protein family (Hsp40) member C4)
- OXA1L (OXA1L mitochondrial inner membrane insertase)
- BLK (BLK proto-oncogene, Src family tyrosine kinase)
- ZNF79 (zinc finger protein 79)
- DPH5 (diphthamide biosynthesis 5)
- SLC25A46 (solute carrier family 25 member 46)
- ZNHIT3 (zinc finger HIT-type containing 3)
- CD3G (CD3 gamma subunit of T-cell receptor complex)
- KBTBD2 (kelch repeat and BTB domain containing 2)
- CCN1 (cellular communication network factor 1)
- IRF5 (interferon regulatory factor 5)
- CD4 (CD4 molecule)
- CUL9 (cullin 9)
- NPAS2 (neuronal PAS domain protein 2)
- ZNHIT2 (zinc finger HIT-type containing 2)
- CD84 (CD84 molecule)
- GLRX3 (glutaredoxin 3)
- CLN3 (CLN3 lysosomal/endosomal transmembrane protein, battenin)
- HLF (HLF transcription factor, PAR bZIP family member)
- EIF3M (eukaryotic translation initiation factor 3 subunit M)
- PCMT1 (protein-L-isoaspartate (D-aspartate) O-methyltransferase)
- ARID4B (AT-rich interaction domain 4B)
- METRN (meteorin, glial cell differentiation regulator)
- ZNF787 (zinc finger protein 787)
- FBXO11 (F-box protein 11)
- CTRL (chymotrypsin like)
- PSMB1 (proteasome 20S subunit beta 1)
- ZNHIT6 (zinc finger HIT-type containing 6)
- DTX3 (deltex E3 ubiquitin ligase 3)
- TMEM258 (transmembrane protein 258)
- CCNT2 (cyclin T2)
- CD81 (CD81 molecule)
- RAB3GAP1 (RAB3 GTPase activating protein catalytic subunit 1)
- GPR161 (G protein-coupled receptor 161)
- TAF6 (TATA-box binding protein associated factor 6)
- SMNDC1 (survival motor neuron domain containing 1)
- EP300 (EP300 lysine acetyltransferase)
- ATP6V0C (ATPase H+ transporting V0 subunit c)
- RFX5 (regulatory factor X5)
- USP14 (ubiquitin specific peptidase 14)
- CASP3 (caspase 3)
- ALDOC (aldolase, fructose-bisphosphate C)
- AP2S1 (adaptor related protein complex 2 subunit sigma 1)
- DTNA (dystrobrevin alpha)
- ZNF783 (zinc finger protein 783)
- HAVCR1 (hepatitis A virus cellular receptor 1)
- SHB (SH2 domain containing adaptor protein B)
- ANKRD12 (ankyrin repeat domain 12)
- CTNND1 (catenin delta 1)
- TRAPPC6A (trafficking protein particle complex subunit 6A)
- BCR (BCR activator of RhoGEF and GTPase)
- DAXX (death domain associated protein)
- DMAC2L (distal membrane arm assembly component 2 like)
- NUSAP1 (nucleolar and spindle associated protein 1)
- ATP2A3 (ATPase sarcoplasmic/endoplasmic reticulum Ca2+ transporting 3)
